Organism: Homo sapiens
Source: Harmonizome dataset LINCS L1000 CMAP Chemical Perturbation Consensus Signatures
Set type: small molecule perturbation
Association: gene-small molecule associations by differential expression of gene following small molecule perturbation
Measurement: gene expression by L1000 assay

Increased expression (189):
HSD17B4 PCYOX1L ALDH7A1 INTS8 RAP1A AAMDC IK ALAD IL15 HLTF SSBP2 NBR1 ATRN PLPPR4 PBX3 HSDL2 RAD21 ABCA8 VPS13B CCL27 ARHGAP28 DDX25 KIF20A SORT1 TSPAN12
PPP2R2B PJA2 FHOD3 ORC3 TMOD1 KCNQ1 DMXL1 SLC25A23 LRRN3 TLR7 ALDH6A1 DBP DPP4 FOCAD GSTA4 SPCS1 ANKS1B LCP1 BTF3P11 CCNA1 ADAR FBXW11 RHOT1 HADHB GCDH
HSD3B2 LUM SSBP3 TCAF1 WASF1 GBP1 HCN2 PRRC1 ANKRD27 ITPR2 USP33 KPNA2 CSNK1A1 PREPL ELF2 TPX2 DDX60 KIDINS220 CSDC2 ATAD2 SMAD9 ASCC3 MAP3K5 UBR5 NEK7
IGSF3 IFI30 PRPH GLT8D1 MARK4 GNPAT CEP55 DBT SPARC RHOA CD47 IFIH1 MAB21L2 RPRD1A HIGD2A FAM163A KDM3B ATP10D SLC1A1 LGALS3BP GOLGA2P5 BMPR2 KIF2C CDC42EP4 AGL
DPYD ASAP3 GATA4 ATP2B4 CALD1 RECK MED6 SMARCA5 STK3 EMC2 GAP43 TMEM59 NAGA IMMT CALM3 PCYOX1 UNC5C SGMS1 RNF139 ZNF223 SPG21 TAB2 STMN2 ABCA1 SRP14
USP1 PRSS12 FOXN3 HPS5 MEIS1 MACIR RNASEH2A SESN1 CNPY3 DEPTOR MKKS BAHD1 GLO1 CD300A PHOX2B ACTR2 SCAMP2 NDST4 GATM ARL6IP5 DHFR RAD17 EXD2 SRY EHBP1
RGN LRRC8D RSF1 MSH6 RGS9 ROR1 GIPR FLT3LG CYP11A1 SKIC3 USP32P2 STAT1 CD164 XPO1 HACD2 IFIT1 NPR1 UNC119B FANCE LMTK2 TPM4 HAND1 EIF4EBP2 EIF4G2 SNHG14
CYTH1 TAF2 HSD17B6 PDE6D DPYSL3 SRP9 VAMP3 APLP1 GFRA2 ANKRD13C-DT SERINC1 CSDE1 VPS45 PRIM2

Decreased expression (220):
FOSL1, TGFA, FGFR1, PHC2, ISG20, ZNF593, FRAS1, TXNRD3, NOP14, TFF3, UTP14A, CHAD, PHLDA1, TWNK, ELF5, IGF2BP3, OSGIN2, GJA4, AXIN1, GCFC2, PIGL, IL5RA, PDE4C, BATF, STRA6,
DDX10, DKK1, CD63, PTPN18, KIF5C, PRY, SCUBE2, ADCK2, NPAS2, ENPEP, SCAND2P, SLC27A2, PER2, WDR43, SDC4, STAMBP, ABCC2, CLCF1, STK32B, DCP1A, RNF185, CLMN, SMAGP, ZNF91, SLIT1,
MANF, PUM3, COQ7, SLC20A1, CHMP6, DUSP4, SPHK1, SLC12A7, MSX1, MSRA, MYC, YWHAH-AS1, LIF, MZT2A, TTC19, ABL2, ANKRD40, MTG1, DGCR5, SEMA4F, PHLDA2, IER3, BHLHE40, PDE4A, EVA1B,
MCTP1, GSS, RGS12, MICAL2, TMEM268, POLR3C, LONRF3, CLUHP3, RBFA, PVT1, POLR1E, S100P, GPN2, AGO2, PTHLH, VEGFA, CCNJ, MAPK8IP3, NOC4L, PHF8, ADRM1, MCRS1, ADGRA3, ECHDC3, KRT37,
TMEM151B, GLB1L2, BRD9, SDF2L1, NDUFB2-AS1, ENTPD3, COL11A2, CCDC59, ADCY3, CD209, UPP1, TACC2, DUSP13B, TSSC4, IL22, RPIA, DNAJC10, NEIL1, SNRPA1, METTL9, KRT36, TRAPPC14, SFN, PCNX2, XPA,
PAPPA2, EPCAM, PLAUR, TPD52L2, CEACAM4, BRS3, SLC17A7, INPP1, CSNK1E, HOMER1, ARHGEF2, MGRN1, MMP9, PUS1, GRIN2B, SNORA21, KLHDC4, GPR12, DGUOK, ADGRG3, KRT18, SEMA4A, CAMTA2, MAFF, KIR3DL1,
SLC25A37, KRT33B, PDE3B, TEX10, BAIAP2L2, ISLR, AGR2, NIT2, TMEM161A, CCDC170, RAMP3, CHRDL1, TRIB3, KIF5A, TPSG1, TIAM2, ADCY1, DDX21, DNAJC2, GNAZ, TTC22, DPH2, METTL22, TOMM34, SLC5A2,
DLX5, B4GALT5, EEF2KMT, NCBP3, RIPOR1, CX3CL1, PHYH, NLE1, HIP1R, TRAPPC9, ZNF771, SLC12A4, WDR73, SLC35G2, CAMK1D, C10orf95, DPY19L1P1, DNAAF8, CST8, TAOK1, LINC01565, DMP1, TACSTD2, NOP2, PRDM13,
HGSNAT, FKBP4, CA8, KIFC3, ARF6, EBLN2, SLC66A2, LINC01587, PNP, RBMX2, S100A12, PDLIM5, RAB36, DIDO1, SHMT2, STK39, NXPH3, KIR2DL4, SLCO4A1, GAREM1

Set: BRD-K49292348
